Folic acid_SW 1271
Homo sapiens, Harmonizome dataset Tahoe Therapeutics Tahoe 100M Perturbation Atlas

Folic acid perturbation in SW 1271 cell line (Tahoe Therapeutics)

Set type: drug perturbation
Association: gene-drug perturbation associations by differential expression of gene following drug perturbation
Measurement: gene expression by RNA-seq

Increased expression (100):
SMYD3 UACA FNDC3B FMNL2 IMMP2L SAMD4A OSMR TRIO SMAD3 PALM2AKAP2 ZBTB20 MED13L ARHGEF12 DPYD VMP1 PICALM IGF2BP2 CD44 ZC3H12B TGFBR2 DYNC2H1 DERA TBC1D5 TNRC6B GPHN
PRKCA ANO6 MACF1 RAD51B HSP90AA1 MBNL1 AFF4 PLOD2 DST FAM3C PKM BCAR3 CRIM1 RANBP2 HSPA8 TTC28 CCDC91 CPNE1 JMJD1C STK24 RORA CUL5 TLK1 ATP2B1 ERO1A
WDR70 CAB39 NBEA TXNIP BTBD9 CHCHD3 ARL15 BABAM2 GALNT2 ZNF148 AHR EEF1A1 FBXL7 EXOC4 AHCTF1 FARS2 MAPRE1 PTPN11 PEAK1 MCL1 HSPH1 HERC1 NR3C1 HSPD1 PTK2
GOLGA4 CKAP5 MYH9 RERE MBNL2 PRPF8 KIF5B ASAP1 MYCBP2 LRRFIP2 ACAP2 THBS1 FBXL17 SLMAP KIAA1671 OXSR1 UBE2E2 AHNAK SMURF2 RBMS1 AFDN NGLY1 ITFG1 SHB NAMPT

Decreased expression (100):
GAPDH VIM TMSB10 TPT1 ZC3HAV1 TM4SF1 PTMA LDHA MT2A RPLP1 GNAS CALM1 HSP90B1 LRRFIP1 RPL26 HLA-C B2M HSPA5 TAF1D BIRC3 HILPDA SLC25A37 BASP1 YBX3 RPL35A
PNRC1 S100A10 ZSWIM6 RPL37A RPS13 RIGI ANGPTL4 HLA-A HLA-B IER3 CD55 FTL PURA RPS12 RPL31 PABPC1 SIPA1L3 RPL19 RPL12 SPAG9 RPL23 EIF1 ARPC2 TIMP1 SETD5
RPL34 INTS6 RPS3 ACTN1 RPS21 NUCKS1 GNPDA1 HLA-E LMAN1 PFN1 RPLP2 RPL11 SQSTM1 LOC112694756 PLAUR RPS14 PDCD6IP P4HA1 PDE4D RPS25 BZW1 MT1X CAP1 CSDE1 CBX3
SDC4 SCD ANKHD1 RRBP1 RPS17 CAVIN1 EIF2AK3 GOLGA3 YWHAB RPS8 NACA PRKCE PLEKHB2 NDRG1 BTG1 LOC102724023 SEC62 POLR2A KPNB1 HM13 IFITM3 CEBPZ NAP1L1 CNOT2 RPS29
